BRD-K41895714_AS-605240_HEPG2_24_h_3.33_um
Homo sapiens, Harmonizome dataset LINCS L1000 CMAP Signatures of Differentially Expressed Genes for Small Molecules

Set type: small molecule perturbation
Association: gene-small molecule associations by differential expression of gene following small molecule perturbation
Measurement: gene expression by L1000 assay

Increased expression (50):
SPRR1A ACSL1 1060P11.3 ARG1 HBB NBR1 FADS2 CRYAB MINDY1 LY6D KRT17 ACAA1 DUSP22 RETREG1 CAST NEAT1 KRT14 HOXA5 ARHGEF4 NUPR1 TP63 S100A8 CEBPA GLUL LYST
MAGED1 DEFB1 HMGCS1 GSTA4 HMOX1 APOC1 CYB5A C5 ABCC6 MTSS1 FADS1 HSDL2 TSKU KRT16 ID4 PHYH SESN1 NFIL3 KRT6B HDAC6 HMGCS2 ST6GALNAC2 PDLIM1 QKI ALDH3A2

Decreased expression (107):
AGPAT5, AKAP12, ANXA3, AREG, ARHGAP29, ASPH, B4GALT6, C7, CCN1, CCN2, CD200, CD24, CDV3, CEMIP, CEMIP2, COL14A1, COL15A1, COL1A1, COL5A1, COL6A3, CXCL1, CYCS, DCBLD2, DDAH1, DDX21,
DKK1, DUSP5, DUSP6, EEF1A2, EIF5A, EMP1, EPCAM, EPHA2, ERG, ESR1, F2RL1, FAT1, FBXO21, FHL2, FILIP1L, FKBP5, FOSL1, GDF15, GLRX, GPRC5A, GRWD1, HNRNPAB, ICAM1, IER3, INPP1,
ITGA6, ITGB5, JAG1, JPT1, KCTD12, KRT18, KRT19, KRT8, LAMA3, LAMB1, LPAR6, MARCKSL1, MGP, MLLT11, MMP9, MSLN, NID1, NOLC1, NOP16, NR2F2, ODC1, OSBPL10, PHLDA1, PLAT, PLK2,
PNO1, PNP, POSTN, RND3, RRM2, RRS1, SERPINE1, SLC16A3, SLC35G2, SLC5A6, SOX4, SPRED2, SPRY1, SPRY2, SPTBN1, TACSTD2, TFDP1, TFPI, TFPI2, TGFBR2, THBS1, THBS2, TIMP1, TIMP3, TM4SF1,
TNFRSF12A, TRIB3, TSPAN4, TUBB6, UBE2S, YTHDF1, ZNF423
